Organism: Homo sapiens
Source: Enrichr library LINCS L1000 Chem Pert
Set type: genes differentially expressed after treatment with a drug or compound
Resource: https://clue.io/

Up-regulated or higher (83):
- ABI2 (abl interactor 2)
- ALB (albumin)
- ALG12 (ALG12 alpha-1,6-mannosyltransferase)
- ASAP3 (ArfGAP with SH3 domain, ankyrin repeat and PH domain 3)
- ATP6V0E1 (ATPase H+ transporting V0 subunit e1)
- C5 (complement C5)
- CAPG (capping actin protein, gelsolin like)
- CCDC144A (coiled-coil domain containing 144A)
- CCR9 (C-C motif chemokine receptor 9)
- CD80 (CD80 molecule)
- CDC14B (cell division cycle 14B)
- CDC42 (cell division cycle 42)
- CEP72 (centrosomal protein 72)
- CEP85 (centrosomal protein 85)
- CNNM3 (cyclin and CBS domain divalent metal cation transport mediator 3)
- CNOT3 (CCR4-NOT transcription complex subunit 3)
- CNOT8 (CCR4-NOT transcription complex subunit 8)
- DKK3 (dickkopf Wnt signaling pathway inhibitor 3)
- DLEC1 (DLEC1 cilia and flagella associated protein)
- DPF2 (double PHD fingers 2)
- DTX2 (deltex E3 ubiquitin ligase 2)
- ENDOU (endonuclease, poly(U) specific)
- FBXO9 (F-box protein 9)
- FPGS (folylpolyglutamate synthase)
- FUBP1 (far upstream element binding protein 1)
- GDI2 (GDP dissociation inhibitor 2)
- H2BC21 (H2B clustered histone 21)
- H2BC8 (H2B clustered histone 8)
- IFI44L (interferon induced protein 44 like)
- IFNW1 (interferon omega 1)
- IGSF9B (immunoglobulin superfamily member 9B)
- IL13RA1 (interleukin 13 receptor subunit alpha 1)
- IMP4 (IMP U3 small nucleolar ribonucleoprotein 4)
- IMPG2 (interphotoreceptor matrix proteoglycan 2)
- ITGB1BP1 (integrin subunit beta 1 binding protein 1)
- ITSN1 (intersectin 1)
- KAT7 (lysine acetyltransferase 7)
- KAZN (kazrin, periplakin interacting protein)
- KHDRBS3 (KH RNA binding domain containing, signal transduction associated 3)
- KIF5C (kinesin family member 5C)
- KPNB1 (karyopherin subunit beta 1)
- L1CAM (L1 cell adhesion molecule)
- LCN2 (lipocalin 2)
- LEF1 (lymphoid enhancer binding factor 1)
- LHX1 (LIM homeobox 1)
- LOX (lysyl oxidase)
- MAP4K4 (mitogen-activated protein kinase kinase kinase kinase 4)
- MLN (motilin)
- MTCL1 (microtubule crosslinking factor 1)
- NOLC1 (nucleolar and coiled-body phosphoprotein 1)
- NPHP4 (nephrocystin 4)
- NRF1 (nuclear respiratory factor 1)
- NUP153 (nucleoporin 153)
- OR10J1 (olfactory receptor family 10 subfamily J member 1)
- PGRMC1 (progesterone receptor membrane component 1)
- PLS1 (plastin 1)
- PON1 (paraoxonase 1)
- PPFIBP2 (PPFIB scaffold protein 2)
- PPIA (peptidylprolyl isomerase A)
- PRR14 (proline rich 14)
- PRY (PTPN13 like Y-linked)
- PSEN1 (presenilin 1)
- RADX (RPA1 related single stranded DNA binding protein, X-linked)
- SEC61A2 (SEC61 translocon subunit alpha 2)
- SNTB2 (syntrophin beta 2)
- SPICE1 (spindle and centriole associated protein 1)
- SYNE2 (spectrin repeat containing nuclear envelope protein 2)
- TCTN3 (tectonic family member 3)
- TGFB2 (transforming growth factor beta 2)
- TMEM144 (transmembrane protein 144)
- TRAPPC3 (trafficking protein particle complex subunit 3)
- ULK2 (unc-51 like autophagy activating kinase 2)
- VEGFA (vascular endothelial growth factor A)
- VPS26C (VPS26 endosomal protein sorting factor C)
- ZNF365 (zinc finger protein 365)
- ZNF783 (zinc finger protein 783)
- ZNF821 (zinc finger protein 821)
- ZNF83 (zinc finger protein 83)
- ZNF862 (zinc finger protein 862)
- ZNF91 (zinc finger protein 91)
- ZNHIT2 (zinc finger HIT-type containing 2)
- ZSCAN18 (zinc finger and SCAN domain containing 18)
- ZSCAN5A (zinc finger and SCAN domain containing 5A)

Down-regulated or lower (25):
HHLA1, KLF9, IGFBP2, PDIA6, HEY1, HCG4B, HSPG2, AMOT, NOP14-AS1, HAUS7, BRD3OS, GRWD1, ATP6V0C, LDLRAP1, EPS15, IGFBP1, TOX4, CTBS, LAMB4, RIOX1, UTP25, ADD3, BMP7, KRIT1, HUS1

Gene set: CPC012 HA1E 6H-BRD-K10010115-10.0
